Gene set: AB-09-PR28_0.01uM
Species: Homo sapiens
Database: Harmonizome dataset NIBR DRUG-seq U2OS MoA Box Gene Expression Profiles
Description: Dose=0.01uM, Tacrine, Acetylcholinesterase Inhibitors;Butyrylcholinesterase Inhibitors targeting ACHE, BCHE, CHRNE (Novartis, 1935)
Link: https://pubchem.ncbi.nlm.nih.gov/compound/1935
Set type: drug perturbation
Association: gene-drug perturbation associations by differential expression of gene following drug perturbation
Measurement: gene expression by RNA-seq

Increased expression (5):
RPS14, MYL6, RPS21, RPL35, CCT7
